Organism: Homo sapiens
Source: Enrichr library LINCS L1000 Chem Pert
Set type: genes differentially expressed after treatment with a drug or compound
Resource: https://clue.io/

Up-regulated or higher (67):
- AAK1 (AP2 associated kinase 1)
- ALDH1A3 (aldehyde dehydrogenase 1 family member A3)
- ARHGAP33 (Rho GTPase activating protein 33)
- ARHGEF7 (Rho guanine nucleotide exchange factor 7)
- ART3 (ADP-ribosyltransferase 3 (inactive))
- BIN3 (bridging integrator 3)
- CCNA2 (cyclin A2)
- CEP72 (centrosomal protein 72)
- CRHR2 (corticotropin releasing hormone receptor 2)
- DNAH3 (dynein axonemal heavy chain 3)
- DTNA (dystrobrevin alpha)
- DTNB (dystrobrevin beta)
- EIF4B (eukaryotic translation initiation factor 4B)
- ERC2 (ELKS/RAB6-interacting/CAST family member 2)
- GAPVD1 (GTPase activating protein and VPS9 domains 1)
- HAVCR1 (hepatitis A virus cellular receptor 1)
- HOXC13 (homeobox C13)
- HPGD (15-hydroxyprostaglandin dehydrogenase)
- MMP1 (matrix metallopeptidase 1)
- NET1 (neuroepithelial cell transforming 1)
- NFIB (nuclear factor I B)
- NOL7 (nucleolar protein 7)
- NQO2 (N-ribosyldihydronicotinamide:quinone dehydrogenase 2)
- ODAD2 (outer dynein arm docking complex subunit 2)
- PLOD2 (procollagen-lysine,2-oxoglutarate 5-dioxygenase 2)
- PLP1 (proteolipid protein 1)
- PLS3 (plastin 3)
- PLSCR2 (phospholipid scramblase 2)
- PLSCR4 (phospholipid scramblase 4)
- PLVAP (plasmalemma vesicle associated protein)
- PLXDC1 (plexin domain containing 1)
- PLXNA1 (plexin A1)
- PLXNB1 (plexin B1)
- PODXL (podocalyxin like)
- POLR3F (RNA polymerase III subunit F)
- POP5 (POP5 ribonuclease P/MRP subunit)
- PPFIBP2 (PPFIB scaffold protein 2)
- PPIA (peptidylprolyl isomerase A)
- PPP2R5A (protein phosphatase 2 regulatory subunit B'alpha)
- PRODH (proline dehydrogenase 1)
- PRX (periaxin)
- RASA1 (RAS p21 protein activator 1)
- RFX1 (regulatory factor X1)
- RIMS2 (regulating synaptic membrane exocytosis 2)
- RNASEH2A (ribonuclease H2 subunit A)
- RPL31 (ribosomal protein L31)
- SERPINB3 (serpin family B member 3)
- SIKE1 (suppressor of IKBKE 1)
- SLC17A2 (solute carrier family 17 member 2)
- SLC22A1 (solute carrier family 22 member 1)
- SLC22A5 (solute carrier family 22 member 5)
- SLC29A1 (solute carrier family 29 member 1 (Augustine blood group))
- SLC30A10 (solute carrier family 30 member 10)
- SLC35E2A (solute carrier family 35 member E2A (pseudogene))
- SLC38A6 (solute carrier family 38 member 6)
- SLC38A7 (solute carrier family 38 member 7)
- SLC3A2 (solute carrier family 3 member 2)
- SNAPC3 (small nuclear RNA activating complex polypeptide 3)
- SOD2 (superoxide dismutase 2)
- SPINK2 (serine peptidase inhibitor Kazal type 2)
- SPPL2B (signal peptide peptidase like 2B)
- SQLE (squalene epoxidase)
- SRC (SRC proto-oncogene, non-receptor tyrosine kinase)
- SRGN (serglycin)
- SRPK3 (SRSF protein kinase 3)
- SSTR3 (somatostatin receptor 3)
- USP22 (ubiquitin specific peptidase 22)

Down-regulated or lower (95):
AASS, ACAN, ACAP1, ACAT2, ACTG1, ADAM17, ADAM5, ADCY2, ADM, ADSS2, ALOX5AP, APOC4, APOOL, ARFGEF1, ARID4B, ASB4, ASGR2, ATG3, ATG9A, BLVRA, BMP3, BRD4, CACNB1, CACNB2, CALCB,
CAPG, CAV1, CCHCR1, CCKBR, CDK1, CENPM, CERS4, CHRNG, CNOT7, COL6A1, COPS8, COPZ1, CORO1A, CPS1, CPS1-IT1, CREB3L1, CYBB, DBP, DDX19A, DDX27, DNAJC2, DPF2, EID1, EIF5A2, ENDOU,
EPS8, FDFT1, FSTL3, GABRG2, GFPT1, GYS1, HADHA, HEPH, HGF, HMBS, HNRNPH2, IKBKB, IKBKE, IMPDH1, INPP1, ITGB3, KBTBD2, KLK13, KNG1, LAMA3, MAPKAPK5, MAPKBP1, MRPS2, NALF2, NFE2L2,
NOTCH2, NPBWR2, NR2F6, NRF1, NUP133, PLA2G4A, PLEKHJ1, PMP22, PMPCA, PNLIPRP2, POLB, RAB3GAP1, RARB, RBM6, SSBP2, ST3GAL6, TIMM17B, UFM1, USP1, WDR83OS

Gene set: CPC017 SKB 24H-doxepin hydrochloride-10.0
